CSNK1D knockdown 96h PC3
Homo sapiens, Enrichr library L1000 Kinase and GPCR Perturbations

Set type: genes differentially expressed after knockdown, knockout, mutation or overexpression of the named gene
Resource: https://clue.io/

Up-regulated or higher (300):
PSG3, MYO3A, NRG2, FFAR3, KIR2DL3, RPL3, GCGR, PIK3CD, RNF2, OR7E19P, NEU2, AIRE, LHCGR, CDC14A, LOC729164, PCDHB17P, NGDN, ADAM18, SYN2, AP4E1, GRAP, TRAF2, NIPAL3, GCKR, RPL28,
KIR3DX1, ATP2B3, LOC100507164, CTAGE11P, DHX34, NYX, LZTS1, GRPR, AAGAB, JPH3, TRIM46, SENP2, SMAD5-AS1, SEMA6C, MAP2K7, GPR135, HMGXB3, TMCO1, MLNR, CRTC1, SMG7-AS1, RPL6, HOXB8, DDX27, RPL22,
ARFIP2, GAPDH, KCNK7, ZNF157, ATP12A, UNC93A, LOC100287483, MC2R, SCUBE3, PKIG, SMG5, GFOD2, BCL7A, PIK3C2G, GRIP1, ENTREP2, RBM19, CRHR1, HIF3A, TBX4, CYTH3, OR7A10, ICAM5, CINP, KEAP1,
SYN3, FOXL1, TMSB10, BEGAIN, HCRT, NOP14-AS1, EIF4H, PRDM2, LBX1, MKRN7P, SLITRK2, PROP1, DSTYK, PKNOX2, BRD7P3, ZNF384, GH2, KISS1, PLA2G15, HCG9, CYP2A13, ZNF335, UBC, GCK, SEC14L4,
EIF4EBP2, CNKSR2, SH2D3A, H2AC15, SPPL2B, MC3R, IL4, MAPK4, CYLD, WNT1, ADGRV1, VPS4A, TCP10L3, RBMY2FP, GABRR2, PLA2R1, LRCH1, MSH4, EPHA1, ALOXE3, NR6A1, WSCD2, NPFFR1, GRM7, EZH1,
IL3, COL4A4, ARL4D, INVS, CHRNB4, RPS19, ZNF771, CXCR3, TAS2R4, ATXN3L, CHAT, RAB9BP1, GPR176, HABP4, ALLC, RARA, SCAND2P, C5AR2, CDX4, GH1, EFCC1, TEX41, ABCD2, BRAF, LENEP,
BPNT1, FOXN1, FSHB, IL5RA, WIZ, USP2, SPACA1, UBE2D4, ZBP1, ZNF234, FZD9, LPAL2, KLRA1P, CYP2C18, SMARCD1, MYCT1, DPF1, PRKG2, LOC80054, PLEKHM1, GPR22, KCNG1, CLEC4M, CASS4, N4BP1,
ZNF749, ULK4, FOXD3, PIWIL2, TIGD6, ADRA1A, BCL7B, MMP17, CNPY4, PDE6C, MFNG, GNPTAB, IL37, TMEM242, AVPR1A, USP27X, FOXJ3, SMIM7, PPIP5K1, NPBWR2, SLC48A1, XIST, FETUB, RMND5A, GPR4,
SCAI, TREX2, ALX3, PEX5, KIR2DL1, LY6G6E, RPL31, SLC9A3, KCNC2, KIAA0509, TCP10L, IGHG1, TLE6, NXPH4, KPLCE, GADD45B, NDUFC1, RARS2, SOX10, ADTRP, MGAT4B, NEUROG3, ZNF79, TMEM115, TMPRSS6,
CIB2, GIPR, IL23A, PDZD7, CCKAR, GHRHR, DDX19A, CATSPERG, TBX5, TLX2, HNF1B, KRT19P2, HOXA6, P2RX2, FASLG, DOCK9, SEC14L3, RDH16, MTMR8, CHRNA4, AGBL3, C2orf72, ROBO4, RPL12, RNF126P1,
SLIT3, NPHP1, PDE12, PAX3, TOX4, RPL7, H1-5, TNR, RPIA, TPT1, SETD2, FAM110D, MRTFA, TSPY1, SIK2, SAP30L, E2F4, FAM135A, HMX1, SPICE1, RPS2, PRDM16, TMLHE, C13ORF41, GSTA3,
U2AF2, PSG11, PPARD, AVP, CHRND, PSG1, IL2, LZTR1, IL12RB2, DYRK1A, FRMD4B, MYO7B, KMT2D, MYOG, KLRC4, PHYHIP, KDM8, OR3A3, ATP10A, CHRNE, KIF17, BMAL1, KRT35, VAC14, LOC145678

Down-regulated or lower (300):
DPY19L1P1, SPTB, MIA2, POMT2, ARMCX4, LAMB4, ANAPC13, SH3GLB1, CNDP2, MLH3, IMPG2, ZIC4, CCDC40, RNF31, DLX6, TGM4, PHTF1, ADH5, CABP5, DST, KIAA0586, TEX13A, FAM106A, PEX16, GSTCD,
TAS2R13, TRPC7, FDPS, ZNF41, ALK, HLA-DRB4, HPS1, FLJ21369, PHKB, IFNA4, CBX8, PTCD3, MAK, CADPS, ST7L, IFNA16, KIF25-AS1, IFNA2, IFNA14, FBXO40, ELK4, OR5I1, PPY, IRAK4, SNTB2,
FOXE3, CARF, HTR3A, CMKLR1, BTG4, FLJ20712, HAT1, H3-4, PLSCR2, TMEM109, HLCS, DCAF1, CHEK2, BMP8A, PAX9, CLCC1, TTLL5, PPIEL, AMELY, CDC25C, FAM86C1P, GOLGA4, CACNG5, VPS13C, CFAP70,
PDLIM5, MYL3, CCHCR1, LDB3, SYNJ1, DLGAP1, TRAV8-3, CPLANE1, MUSK, DLD, OR10C1, AAK1, TDRKH, SENP3, SMIM2, KCNA2, GNGT1, PLAA, NEUROG1, TRDN, KRT36, HNRNPDL, NIF3L1, ANO2, PLCH1,
NRP1, USP22, CMKLR2, ITSN1, GLE1, ARHGAP28, PSME3IP1, ABCB11, CACNA1S, PARP2, NUP88, ZNF208, KCNK13, NEU3, TMC7, GDNF, CEP164, KAZALD1, PPIAL4A, SLC5A5, NOS1, PARL, ZBTB6, PPARA, PPP1R3A,
LUZP2, RAD54L, FBXW10B, EML3, CD22, SEC24D, TBC1D22A, FASTKD2, TBX10, CROCCP3, BCAP29, PPP2R5A, IQCK, SEC23A, RAB6A, PHF8, ARHGAP1, OR2B6, EEF2KMT, TRPV1, ZNF484, VAV2, TPM3, MON1B, PLXDC1,
MYOZ1, CMA1, EIF4A1, NT5C, CHRD, MAP3K6, SHBG, OR3A2, VEZT, GPR107, PCIF1, TIMELESS, SYNJ2, OPA1, TAS2R16, LCN1, DLGAP2, UBE4A, CACNA1C, SAP30, FGF16, ARHGEF4, PCDHA2, PRAMEF12, DLG5,
GPATCH4, RTCA, RGS6, DLX4, ZNF460, C14orf93, ZNF224, PPP2R5E, PPFIA2, KIF25, SLC26A10P, OR2W1, ZBED4, PTPRJ, ETV3, SMYD3, COLQ, DDO, MBOAT7, FBXO4, IFT54, USH2A, RAN, AFF2, PRO2012,
RBM34, TTTY2, ZNF221, SLC16A7, OSM, ZBTB25, PIDD1, SLC2A4, TUBA1C, PCNX2, EDEM1, ENOX2, SNAP25, MR1, TUBA1B, GPR31, MAP3K13, NEUROD4, CABP2, NME8, RXRB, ZC3HAV1, CETN1, GDAP2, SP3P,
SLC18A1, CDC42EP4, SIRT5, KLHL1, SLC5A4, BMPR1B, EBF2, PDE6H, SLC4A5, ANK1, PCDHA9, AKAP6, REG1CP, PLCB2, ZNF440, RORB, GBX2, HHIPL2, RBFA, MILR1, NPY2R, PLOD3, RPS20, IFNA6, ACTN2,
IKZF2, CCIN, CHRNB3, MYH15, NHERF2, PFKFB4, KCNA10, EDA, RPGRIP1, ANKRD53, NRAP, SH3BP2, RWDD2A, TTC12, TNP2, PYGO1, SLC6A6, BAG3, LINC00588, EMSY, CRELD2, PKD2L2, MAGEC3, CSRP3, H3C6,
TEX13B, DZIP3, TECTA, DMC1, AHI1, RTEL1, AMBN, ITGB1, RIBC2, PCDHGA8, IFNA1, LOC51145, FAIM2, QSER1, ARHGAP12, ACTG1, EDN2, TTC9, PRKAA2, SMC1A, LIPT1, SLC30A4, GRM6, PIGL, GPR50
